# Diphenhydramine-100 mg/kg in Water-Rat-Heart-5d

Organism: Rattus norvegicus
Source: Enrichr library DrugMatrix
Set type: genes differentially expressed in rat or human cells and tissues after a compound
Resource: https://ntp.niehs.nih.gov/drugmatrix/

Up-regulated or higher (314):
Abra, Acads, Acot13, Acox1, Acp6, Acta2, Adprhl1, Afg3l2, Ak3, Akt2, Alpk3, Anxa1, Anxa5, Apoe, Arap1, Arf5, Arhgap21, Arl8a, Atf3, Atp5mc1, Atp5mc2, Atp5mc3, Atp5mf, Atp5po, Bola3,
Brd2, Bri3, Bsg, Btbd10, Btg2, Bzw2, C19h1orf198, C1qc, Calm2, Camk1, Cav1, Ccdc80, Ccl5, Cd36, Cd63, Cd74, Cdip1, Chchd3, Ckm, Clic5, Cltc, Cmc1, Cnot10, Col4a1, Col4a5,
Col6a1, Cope, Coq10a, Coq3, Cox10, Cox5a, Cox6a2, Cox7b, Cox8b, Cryab, Cs, Csrp1, Csrp3, Ctsd, Dapk1, Dazap1, Dcn, Decr1, Dennd5a, Depp1, Dhrs7c, Dlat, Dnaaf9, Dsp, Dstn,
Dusp11, Dyrk2, Ece1, Ehd1, Ehd2, Eif3h, Enc1, Esam, Etfb, Fabp4, Fam111a, Fgf9, Fhl2, Fkbp1a, Flna, Fmc1, Fth1, Gabarap, Gclm, Ghdc, Git1, Gja1, Glul, Gmpr, Gng8,
Golga7, Gpx3, Gripap1, Grpel1, Gsta2, Hadhb, Hand1, Hdac7, Herpud1, Hibadh, Hltf, Hnrnpk, Hnrnpm, Hrc, Hspb7, Hspe1, Hspg2, Ibsp, Icam1, Ifngr1, Irak1, Irf9, Itgb1bp2, Ivns1abp, Kcna2,
Kcnk3, Kdelr1, Kdelr2, Khdc4, Klf9, Kmt2b, Lamb2, Lamp1, Lamtor2, Ldhal1, Ldhb, Lhcgr, Lmcd1, Lmod2, LOC100910973, LOC120101643, LOC690109, Lrpprc, Ltap1, Ltbp4, Luc7l2, Lum, Map1a, Map3k12, Map4k2,
Mcrip2, Mdh2, Me3, Med15, Mfn2, Mgll, Mgp, Mif, Mlycd, Mmrn2, Mpc1, Mpst, Mrpl18, Mrps15, Mtus1, Myadm, Myh9, Myl3, Napg, Ncoa1, Ndel1, Ndrg4, Ndufa10l1, Ndufa5, Ndufb10,
Ndufb5, Ndufb7, Ndufs2, Ndufv2, Nedd4, Nfe2l1, Nfib, Nipsnap1, Nlgn2, Nme2, Nnt, Nol3, Nomo1, Npepl1, Npm1, Nudt4, Obscn, Ostf1, P4hb, Pabir1, Park7, Pbld1, Pde4dip, Pdk4, Pdlim3,
Per1, Perp, Pfdn2, Pfkm, Phlda1, Phospho1, Pitpnm1, Pla2g5, Plaat3, Plat, Plin3, Pnpla2, Pnrc1, Polr2f, Ppfibp1, Ppif, Ppp2ca, Ppp2r1b, Prdx1, Prdx2, Prkra, Psma2, Psmb7, Psmd2, Rab5if,
Rack1, Rbm39, Reck, Rela, Resf1, Retsat, Rfx7, RGD1561117, RGD1561181, Rilpl2, Rnase4, Rnasek, Rnaset2, Rnh1, Rpl10a, Rpl32, Rpl39, Rpl6, Rps15, Rps17, Rps6, Rps8, Rpsa, Rreb1, S100a4,
Scn1b, Scn7a, Selenof, Selenop, Serping1, Sert1, Sgcb, Sh2d3c, Slain2, Slc25a3, Slc2a4, Slc4a1ap, Slc4a3, Slco2b1, Smad5, Snrpel1, Son, Sorbs1, Spop, Sptbn1, Stard7, Tagln, Tarbp2, Tbc1d22b, Tcea3,
Tcp11l2, Tfam, Tgoln2, Tie1, Timm13, Timp4, Tle5, Tln1, Tmed2, Tmem14c, Tmem184b, Tmem256, Tmem82, Tnni3, Tnnt2, Tns1, Tob2, Trappc2l, Tsc22d3, Tuba1b, Txn1, Txnip, Tyrobp, Ube2j2, Ubr5,
Uqcrc2, Uqcrh, Vdac2, Vdac3, Vegfa, Vegfb, Vim, Vps25, Wsb2, Ywhah, Zdhhc4, Zfand6, Zfp36, Zmynd8

Down-regulated or lower (286):
Abhd18, Abtb2, Acaa2, Acadl, Acadm, Acadvl, Acat1, Acss2, Acta1, Actn2, Adamts1, Adamtsl4, Adora3, Agrn, Ahdc1, Akr1a1, Alas1, Alas2, Aldh6a1, Anapc11, Ankrd13c, Anp32e, Apln, Apoo, Arf4,
Arid2, Arl2bp, Atp1b1, Atp5f1a, Atp5f1c, Atp5pb, Atp6v0b, Atp6v1c1, Axin1, Bag3, Banf1, Bcas2, Bmpr2, Btf3, Bud31, C18h18orf32, C1qbp, Cacna2d1, Camk2g, Card19, Casq1, Cavin1, Cavin3, Ccdc47, Ccnd2,
Ccng1, Cdc42, Cdc5l, Cdk11bl1, Cep85, Chst10, Ciao2b, Ciapin1, Cib1, Cipc, Cisd1, Clpx, Clu, Coa5, Col5a1, Commd8, Copb2, Cops4, Coq7, Cox14, Cox7a2l, Cpd, Cpne3, Csde1, Ctnnal1,
Cul3, Cycs, Cyp4b1, Dcps, Ddc, Ddit4l, Derl1, Dlc1, Dnpep, Doc2g, Dram2, Dus1l, Dync1li2, Eef1b2, Eef1g, Eif2s1, Eif3g, Eif5, Emc2, Emcn, Eva1b, Fahd2a, Fam120a, Fbxo9, Fech,
Fhl1, Gadd45a, Gars1, Gask1b, Gbe1, Gemin2, Gmfg, Golga4, Gpc1, Grk2, Gspt1, Hbs1l, Hccs, Hk1, Hmga2, Hmgn1, Hnrnpa1, Hopx, Hprt1, Hspa5, Hspb3, Hspb6, Hypk, Id3, Igfbp5,
Igfbp6, Immt, Inhbe, Irx4, Itga7, Itpa, Kansl2, Kat2b, Kgd4, Khk, Krcc1, Lamtor1, Laptm4b, Ldha, Lman1, Lrrfip1, Lrrfip2, Marchf6, Mcee, Mfge8, Micos10, Mims1, Mmp14, Mrfap1, Mrpl15,
Mrpl17, Mrpl28, Mrpl32, Mrpl41, Mrpl45, Mrps12, Mrps16, Mrps23, Mrps30, Mrps35, Mrps7, Mtch2, Mxd4, Mylk3, Nap1l4, Napa, Ndufaf8, Ndufb11, Ndufb8, Ndufs7, Nfe2l2, Nit1, Nrep, Ntmt1, Osbpl9,
Pacc1, Palm2akap2, Pcbp1, Pdp1, Pecr, Penk, Pgam1, Pgap6, Phb2, Pitpnb, Pkig, Plcg1, Plec, Plekhg5, Pln, Plpp3, Pmvk, Pofut2, Pole4, Popdc2, Ppa1, Ppp1r14c, Ppp1r3c, Prph, Prpsap2,
Psma6, Psmc1, Psmd13, Psme1, Ptpn11, Ptpra, Pts, Pttg1ip, Qki, R3hcc1, Ran, Rasa1, Rbbp7, Rbm18, Rbm8a, Rbpms2, Rd3l, Rere, Rexo2, Rhot1, Rnf10, Rnf114, Rpl29, Rpp14, Rps11,
Rps20, Rrad, Rraga, Rras2, S100a16, Sar1b, Serpinh1, Sf3b2, Sfr1, Sh3bgr, Sike1, Slc25a4, Slc38a2, Smpd1, Snw1, Sorbs2, Sparc, Sparcl1, Spink8, St3gal6, Stat3, Stmn1, Sts, Sub1, Dst,
Sypl1, Tacr1, Tagln2, Tcp1, Timm23, Timm8a1, Tmcc2, Tmem126a, Tmem147, Tmem38a, Tmem50b, Tnfsf12, Tpm1, Trim72, Trnt1, Tsc22d1, Tsc22d4, Tsen34, Tspan3, Ttc1, Tubb4b, Ube2b, Ube2f, Ube2g2, Ube2z,
Ubl3, Uso1, Usp28, Usp47, Uxt, Washc3, Wdr1, Ybx3, Zeb1, Zfp330, Zfp36l1
